# LJP009 HT29 24H-JWE-035-3.33

Organism: Homo sapiens
Source: Enrichr library LINCS L1000 Chem Pert
Set type: genes differentially expressed after treatment with a drug or compound
Resource: https://clue.io/

Up-regulated or higher (38):
ARMCX2 BST2 BTG2 CAST CES1 CHI3L1 CIRBP CTBP2 CTSA DDX17 DIAPH2 DNAJA3 EPS8 GDF15 GPR137B HOOK2 IDO1 IFI27 IFI6 IGF1R ITFG1 KCNJ15 LAMP2 MAFF MYBL1
NEAT1 NMRK1 NR4A2 NRIP1 PLPP3 RGCC RSRP1 SLC4A4 SQSTM1 SYT17 TLE1 TMSB15A TPP1

Down-regulated or lower (60):
CCNB1, NSG1, DPYSL2, PAICS, FABP5, TRAF3IP3, EREG, TSPAN8, RRM2, SRM, TM4SF1, DRAP1, CCND2, IFRD2, VCAN, CENPU, ATG3, APOD, ALDOA, CCL19, TFPI2, PCNA, SCG2, CD48, SYNGR2,
CAV1, IRF8, JCHAIN, NIBAN1, RPP40, SRD5A1, JADE2, CALB1, RELN, POLE2, DNAJC12, RPS11, HLA-DPA1, ITM2A, HLA-DQA1, TYMS, COL6A2, FASN, CEP57, GLIPR1, KRT18, PIP, GCH1, LMO4, MFAP4,
MYB, CEACAM6, MYBPC1, GEM, FABP7, DUSP5, GUCY1A1, COL6A1, COL1A1, CDC25A
